Organism: Homo sapiens
Source: Enrichr library LINCS L1000 Chem Pert
Set type: genes differentially expressed after treatment with a drug or compound
Resource: https://clue.io/

Up-regulated or higher (80):
ADAM10, ADCY2, ALDH6A1, ANP32A, APEH, ARFIP2, ARHGEF3, ASPN, ASRGL1, ASS1, ATF4, ATG9A, B3GALT4, BICC1, BUB1B, C11orf71, C1orf159, C2CD5, C5, CACNB2, CAPG, CASKIN2, CAV2, CBLL1, CCDC59,
CCL25, CD40, CDH3, CDHR1, CEP76, COL8A2, CPA4, CROCC, CYP2J2, DCAF10, DEPDC1, DNAH9, DYNC2LI1, DYNLL1, EEF1D, EHD1, EID1, ENDOU, ERLIN1, FAM13B, FLJ11292, FZD7, GHITM, GHR, GNA11,
GNAT1, GOSR1, HEXIM1, HHLA1, HLA-DRA, HOMER2, IGFBP1, IGFBP2, JUN, MAIP1, MSRA, NET1, NIT1, NMT1, NOSIP, PDE4DIP, PRCP, PTPN12, RAB15, RAD9A, RBM15B, RGS5, RNPS1, SLC27A3, SLC35A1,
SMC3, SOX11, TCF12, TRIM13, ZNF821

Down-regulated or lower (105):
ABCC8, ACOT13, ACTB, ADAR, ADCY9, ALDH9A1, ALDOA, AMD1, APRT, ARHGAP19, ARHGAP22, ARHGAP33, ARHGAP35, ARMH3, ATG3, ATP5MJ, BAIAP2, BCKDHB, BCL7A, BCLAF1, BICD1, BLMH, BMP7, C6orf47, CACYBP,
CAPN9, CASP1, CBX8, CEACAM5, CES3, CHAT, CIB2, CLDN9, CLEC16A, CLEC1B, CLEC2B, CLEC4A, COMT, CRYGA, CRYGB, CRYGC, CSN2, CYP2R1, CYTH1, DAXX, DDX18, DENR, DHRS2, EGFR, EML3,
EN1, EPB41L1, FMO2, FZD2, GGCX, GLRX, GNL3L, GPATCH3, GRIK1, HHEX, HSPH1, IGFBP6, IGHM, IL27RA, IPPK, IQCH, KLHL22, KLHL27, KNG1, KRTAP9-9, LSM14A, LSR, MARS1, MELK, MLEC,
MYCBP2, NPRL3, NR2E3, NRIP3, NTRK2, PGAM1, PLA2G2E, PLEKHH3, PPID, PRUNE1, PSMC6, PSME2, PSORS1C2, PTK2B, PTPN13, PVALB, PVR, RAC2, RASA1, RASGRF1, RENBP, SIRT3, SNHG20, SOS2, SPAG7,
ST7, TFDP1, VIPAS39, WDR26, ZFAND5

Gene list: CPC001 HCC515 6H-angiogenesis inhibitor-10.0
